Set: Lewis Lung Carcinoma Urod GSE139120 1
Species: Mus musculus
Database: Enrichr library RNAseq Automatic GEO Signatures Mouse
Study: GSE139120
Set type: genes differentially expressed between conditions of a GEO RNA-seq study

Up-regulated or higher (250):
Abcc4, Abce1, Abcf2, Adamts8, Adgrg1, Adsl, Aebp2, Alas1, Amfr, Angptl4, Ap3d1, Apbb1ip, Arhgap31, Arhgef2, Arl11, Atad3a, Atf5, Atp13a4, Atp6v1a, Atp6v1c1, Bcat1, Bclaf1, Bend3, Bltp3b, Ca6,
Capn2, Ccar1, Ccdc86, Cct3, Cd38, Cdkn1a, Chac1, Ciapin1, Clock, Cnppd1, Cpsf6, Cse1l, Cstf2, Cth, Cuedc2, Cul1, Cyb5r1, Ddr2, Ddx17, Ddx18, Ddx21, Ddx39a, Ddx3x, Ddx46, Ddx49,
Ddx56, Dgcr8, Dhrs9, Dhx9, Dis3l, Dkc1, Dnajc11, Dnajc7, Dnlz, Dppa2, Dusp18, Dusp2, Eaf1, Ecd, Ehd2, Eif3b, Eif3c, Eif4g2, Eif5, Eif6, Elmo1, Elp2, Emc8, Emp3, Enthd1,
Eprs1, Erh, Esf1, Etl4, Exoc1, Exosc10, Fads3, Fgd3, Fkbpl, Fkrp, Flvcr1, Fsaf1, Ftsj3, Fus, Gars1, Gen1, Gm17019, Gm21083, Gm21149, Gm21190, Gm9758, Gpatch4, Gprc5a, Hars1, Heatr1,
Heatr3, Hecw2, Hgsnat, Hmox1, Hnrnpa2b1, Hnrnpm, Il1rn, Imp4, Itfg2, Jagn1, Klhdc1, Klhdc4, Kmt5b, Knop1, Krt84, Kti12, Ldah, Ldha, Lrpprc, Mak16, Max, Mbtps2, Megf10, Megf11, Mfsd2a,
Mia2, Mlkl, Mocos, Mrpl20, mt-Nd3, Mtbp, Mthfd1, Mthfd1l, Mthfsd, Myadm, Naa12, Nampt, Nars1, Ncbp1, Ncoa5, Nfyc, Nhp2, Nme1, Noc2l, Nol10, Nolc1, Nop2, Nop56, Nsun2, Nsun3,
Nt5c2, Nudt5, Nup85, Nxf1, Odc1, Ogt, Orc2, Pabpc4, Pck2, Pdzd8, Pes1, Phb1, Pigw, Pla2g5, Plb1, Polr1b, Polr1f, Polr1g, Polr3b, Polr3f, Pop1, Ppp1r36dn, Ppp4r1, Prep, Prkce,
Prmt1, Prmt5, Prpf31, Cap1, Psg16, Psmc4, Psme3, Psph, Ptcd3, Ptpa, Lars1, Pum3, Pus3, Pwp1, Rars1, Renbp, Ric8a, RP24-152F23.1, RP24-152F23.5, Rrs1, Sdad1, Senp3, Serpinb9b, Serpinb9g, Sf3b3,
Sfpq, Sfxn2, Sh3tc2, Slc10a3, Slc1a5, Slc25a5, Slc38a1, Slc39a14, Slc61a1, Slc7a3, Slc9a2, Smarcad1, Snx33, Speer4c1, Speer4d, Speer4e1, Speer4e2, Src, Srsf1, Stag1, Tars1, Tfdp1, Timm44, Timm8a1, Tmem165,
Tnfrsf22, Trim8, Trmt6, Twf2, U2af2, U2surp, Uap1l1, Ubiad1, Ubtf, Uck2, Urm1, Usp17ld, Utp20, Utp4, Wars1, Washc5, Wdfy1, Wdr3, Wdr74, Wdr77, Wipi2, Xpo5, Xpot, Zfand2a, Zfp979

Down-regulated or lower (250):
2310022B05Rik, 4930486L24Rik, Acta2, Actr3b, Adh1, Akr1cl, Ankrd1, Anln, Ap1s2, Aph1b, Aplp2, Aqp1, Arfgap3, Arhgap18, Arl4c, Atl1, Aurkb, B4galt5, Bend6, C1qtnf1, C1qtnf3, C1ra, C1s1, C1s2, C2,
Ca12, Calr, Camkk1, Cbr2, Ccl2, Ccn1, Ccng2, Ccpg1, Cd109, Cdk2ap2, Cemip2, Ces5a, Clk1, Cln6, Clu, Cmtm4, Cnn3, Col3a1, Col6a3, Coq8a, Creld2, Cryab, Ctso, Cxcl1, Cyp11a1,
Ddit3, Dixdc1, Dlgap5, Dnajb4, Dnajc3, Dok4, Dusp1, Ecm1, Edem2, Eeig2, Lbp, Entpd2, Ero1b, Ezh1, F2r, Fam114a1, Fam234a, Fam234b, Fas, Fbxl5, Fcgrt, Filip1l, Fkbp5, Fkbp7, Fstl1,
Gm10220, Gmds, Gsap, Gsta2, H2-DMa, H2-K1, H2-T22, H2az2, Hacd4, Heg1, Herpud1, Hjurp, Hmgcs1, Cpd, Hsd11b1, Hsp90b1, Hspa5, Hyou1, Idh1, Igf1r, Igfbp4, Ikzf2, Il1r1, Insig1, Irf1,
Islr, Itgb3, Kank2, Kif18a, Klf10, Klf11, Klf6, Krt20, Ky, Lgmn, Lipa, Lipn, Loxl2, Lpcat1, Lrpap1, Lrrcc1, Lrrn4cl, Ltbp1, Ly6a, Ly6c1, Ly6e, Manba, Manf, Map3k1, Map4k2,
Mapk3, Mastl, Mcam, Mesd, Mgarp, Mgst1, Mgst3, Mlec, Mmp11, Mroh2a, mt-Co1, Mtmr4, Mybl1, Nadk2, Neurl1b, Nfkbia, Nfkbiz, Nid1, Nmt2, Nrm, Nusap1, Olfml2b, Olfml3, Os9, Oxr1,
P4ha1, P4ha2, Pabir2, Pam, Pcyox1, Pdia4, Pdia5, Pdia6, Pgbd5, Piga, Pim1, Pja2, Pla1a, Pla2g15, Pla2g4a, Plac1, Plat, Plau, Pltp, Ppm1j, Prc1, Prelp, Prph, Prps2, Prr11,
Prss35, Ptgds, Pgf, Ptgs1, Ptgs2, Qtman, Rab3d, Rbpj, Rgs5, Rnf145, Rnf2, Ro60, Rras, Rsad2, Rsrp1, S100a4, Scara3, Scara5, Sdc4, Sdf2l1, Sel1l, Selenbp1, Selenop, Sema3e, Septin5,
Serpinb1a, Sgk1, Sgo2a, Sil1, Slc1a3, Slc30a4, Slc31a2, Slc5a3, Slpi, Sod3, Sparc, Sparcl1, St6galnac6, Stard13, Stard4, Stat1, Stat2, Stom, Styk1, Tapbp, Tbc1d31, Me1, Tgfbi, Thbs2, Timp2,
Tmem176a, Tmem176b, Tmem231, Tmem43, Tmem50b, Tmod1, Tmx4, Tnfaip3, Tsc22d1, Txnip, Ube2l6, Uevld, Unc13a, Urod, Vcam1, Vim, Vwa5a, Wfdc1, Wfdc2, Xlr3a, Ypel2, Zdhhc15, Zfp36l1, Zfp773, Zfp9
